# aminocaproic acid-3122

Organism: Homo sapiens
Source: Harmonizome dataset CMAP Signatures of Differentially Expressed Genes for Small Molecules
Set type: small molecule perturbation
Association: gene-small molecule associations by differential expression of gene following small molecule perturbation
Measurement: gene expression by microarray

Increased expression (100):
- SH2D4A (SH2 domain containing 4A)
- FAM76A (family with sequence similarity 76 member A)
- UNC45A (unc-45 myosin chaperone A)
- ACTC1 (actin alpha cardiac muscle 1)
- RIPPLY3 (ripply transcriptional repressor 3)
- OLFM1 (olfactomedin 1)
- SULT2B1 (sulfotransferase family 2B member 1)
- VASH2 (vasohibin 2)
- NCKIPSD (NCK interacting protein with SH3 domain)
- HDAC7 (histone deacetylase 7)
- ARHGAP35 (Rho GTPase activating protein 35)
- ZNF280A (zinc finger protein 280A)
- STAB2 (stabilin 2)
- NPTXR (neuronal pentraxin receptor)
- ALDOB (aldolase, fructose-bisphosphate B)
- IL7R (interleukin 7 receptor)
- CACNB1 (calcium voltage-gated channel auxiliary subunit beta 1)
- AIF1 (allograft inflammatory factor 1)
- ZAP70 (zeta chain of T cell receptor associated protein kinase 70)
- NUDT18 (nudix hydrolase 18)
- STX2 (syntaxin 2)
- RGS3 (regulator of G protein signaling 3)
- JAM3 (junctional adhesion molecule 3)
- BAIAP2 (BAR/IMD domain containing adaptor protein 2)
- ENG (endoglin)
- SOX15 (SRY-box transcription factor 15)
- BAGE (B melanoma antigen)
- PLXNA1 (plexin A1)
- FN1 (fibronectin 1)
- ART1 (ADP-ribosyltransferase 1)
- APOBEC1 (apolipoprotein B mRNA editing enzyme catalytic subunit 1)
- RETN (resistin)
- FGB (fibrinogen beta chain)
- KLF3 (KLF transcription factor 3)
- RECQL5 (RecQ like helicase 5)
- GAD1 (glutamate decarboxylase 1)
- EXT1 (exostosin glycosyltransferase 1)
- ERC2-IT1 (ERC2 intronic transcript 1)
- NBL1 (NBL1, DAN family BMP antagonist)
- LRCH4 (leucine rich repeats and calponin homology domain containing 4)
- STAT5B (signal transducer and activator of transcription 5B)
- SRR (serine racemase)
- BLK (BLK proto-oncogene, Src family tyrosine kinase)
- KLHL18 (kelch like family member 18)
- DRC4 (dynein regulatory complex subunit 4)
- TMT1A (thiol methyltransferase 1A)
- RUNX2 (RUNX family transcription factor 2)
- KCNJ2 (potassium inwardly rectifying channel subfamily J member 2)
- DMP1 (dentin matrix acidic phosphoprotein 1)
- KDELR3 (KDEL endoplasmic reticulum protein retention receptor 3)
- ENDOD1 (endonuclease domain containing 1)
- PRY (PTPN13 like Y-linked)
- NPPA (natriuretic peptide A)
- QTRT1 (queuine tRNA-ribosyltransferase catalytic subunit 1)
- AKAP8L (A-kinase anchoring protein 8 like)
- ALDH1L1 (aldehyde dehydrogenase 1 family member L1)
- FGFR1 (fibroblast growth factor receptor 1)
- ATN1 (atrophin 1)
- TRIM62 (tripartite motif containing 62)
- COLQ (collagen like tail subunit of asymmetric acetylcholinesterase)
- ZNF688 (zinc finger protein 688)
- ZNF276 (zinc finger protein 276)
- MKRN3 (makorin ring finger protein 3)
- CALD1 (caldesmon 1)
- NUPR1 (nuclear protein 1, transcriptional regulator)
- MPP3 (MAGUK p55 scaffold protein 3)
- PDE4DIP (phosphodiesterase 4D interacting protein)
- THAP9 (THAP domain containing 9)
- IL21R (interleukin 21 receptor)
- SLC66A1 (solute carrier family 66 member 1)
- ZNF3 (zinc finger protein 3)
- MPDZ (multiple PDZ domain crumbs cell polarity complex component)
- CNTNAP1 (contactin associated protein 1)
- MLLT3 (MLLT3 super elongation complex subunit)
- ZNF696 (zinc finger protein 696)
- CHRNA4 (cholinergic receptor nicotinic alpha 4 subunit)
- SLC24A1 (solute carrier family 24 member 1)
- FBXL2 (F-box and leucine rich repeat protein 2)
- ESR1 (estrogen receptor 1)
- SORCS3 (sortilin related VPS10 domain containing receptor 3)
- MUC8 (mucin 8)
- TPH1 (tryptophan hydroxylase 1)
- FYB1 (FYN binding protein 1)
- CACNB2 (calcium voltage-gated channel auxiliary subunit beta 2)
- SPPL2B (signal peptide peptidase like 2B)
- GNG3 (G protein subunit gamma 3)
- CA1 (carbonic anhydrase 1)
- PLCH1 (phospholipase C eta 1)
- PCSK6 (proprotein convertase subtilisin/kexin type 6)
- H2BC14 (H2B clustered histone 14)
- CACNA1I (calcium voltage-gated channel subunit alpha1 I)
- TEF (TEF transcription factor, PAR bZIP family member)
- NRCAM (neuronal cell adhesion molecule)
- NTNG1 (netrin G1)
- SULT4A1 (sulfotransferase family 4A member 1)
- FOSL2 (FOS like 2, AP-1 transcription factor subunit)
- SCHIP1 (schwannomin interacting protein 1)
- CLCF1 (cardiotrophin like cytokine factor 1)
- IFITM1 (interferon induced transmembrane protein 1)
- IDUA (alpha-L-iduronidase)

Decreased expression (98):
ADGRE1, SIPA1L1, CENPO, ZNF177, FHL3, NT5DC3, VSIG10, PLCL1, RPS6KA4, NXPH4, PFKFB4, SLC25A10, DGKG, EPHX1, PPDPF, DENND4C, H1-6, C14orf93, PRDM1, LIMD2, DYSF, IDI2-AS1, SCN10A, H4C4, CLEC4E,
PCDHGA10, TSPAN13, ZBTB38, NAG18, ST7L, TTC23, ABCA7, CLPTM1, JAM2, CTDP1, BEST1, TCN1, ACOX2, GCH1, HECTD3, GRIP2, RHOBTB2, TMEM212, ZNF34, XKR8, TRAF2, KCNS1, PRKCZ, RNF121, LYPLA2P1,
PGGT1B, RPAP1, ADORA3, MUL1, TTC4, GPRASP1, KIF13B, TRAF1, ZNF155, PDPR, CDR2L, SLC12A8, RASAL1, ZNF408, SLC2A4RG, MYH15, TRAPPC14, IGF2BP2, TAS2R10, FBXL6, DENND1A, ZNF76, USP18, AMT, TINF2,
PIP, ADAM15, GSTM2, PYGB, LY6E, CRISPLD2, CHST10, PTDSS2, FGF22, MLPH, SLC25A23, CHRNA5, IGLL3P, PIGH, CNTN1, LNPEP, RFNG, SPTLC3, STBD1, HOXA5, RAC3, RAB13, CBX4
